# LJP006 A375 24H-HG-6-64-01-0.12

Organism: Homo sapiens
Source: Enrichr library LINCS L1000 Chem Pert
Set type: genes differentially expressed after treatment with a drug or compound
Resource: https://clue.io/

Up-regulated or higher (146):
AARS1, ANXA4, ANXA9, APOD, ARHGEF2, ARL6IP5, ARMCX1, ARMCX2, ARMCX3, ASAH1, ASNS, ASS1, ATF3, ATF4, ATP9A, BEX4, BTG2, C14orf132, C1RL, C3, CAMLG, CARS1, CBLB, CBS, CCDC92,
CCPG1, CD55, CDKN1A, CEBPB, CES2, CFB, CHAC1, COL14A1, CRABP2, CRYAB, CTSA, CTSK, DAB2, DCN, DDIT3, DECR1, EFNA1, EPHX1, ERAP1, FOSB, FOXO4, GABARAPL1, GARS1, GAS1, GDF15,
GFPT1, GPNMB, GRB10, GRN, GSDMB, GSN, GULP1, HERC6, HERPUD1, HLA-DPA1, HLA-DRA, HMOX1, HTR2B, IDH1, IGL, IRS2, ITM2A, ITPR2, LGR5, LONP2, LTBP3, LXN, MAF, MGP, MINDY1,
MOCOS, MSRB2, MTSS1, MVP, NARS1, NEAT1, NFIL3, NIBAN1, NPIPA1, NR4A2, NRCAM, NUPR1, OGT, OPTN, ORAI3, OSBPL1A, PCK2, PDCD4, PDE1A, PDE4DIP, PDZK1IP1, PHGDH, PHYH, PIK3C2B, PIK3R1,
PKD1P1, PLAAT3, PNRC1, PRUNE2, PSAP, PSAT1, PTGER4, PYCARD, PYCR1, RARRES1, RBKS, RETREG1, RNF187, RPS6KA2, S100A11, SARS1, SERPINF1, SGK1, SH3BGRL, SHMT2, SLC2A3, SLC3A2, SLC67A1, SLC7A11, SLC7A7,
SPATA20, ST6GALNAC2, SULF1, SULT1A1, TCEAL4, TFPI, THBS2, TPD52L1, TPP1, TRIM2, TRPS1, TSC22D3, TST, VAT1, VPS13C, WIPI1, WNK1, XPOT, YARS1, YBX3, YPEL5

Down-regulated or lower (104):
- ACAT2 (acetyl-CoA acetyltransferase 2)
- ADM (adrenomedullin)
- AK4 (adenylate kinase 4)
- ANP32E (acidic nuclear phosphoprotein 32 family member E)
- ASF1B (anti-silencing function 1B histone chaperone)
- ATAD2 (ATPase family AAA domain containing 2)
- AURKA (aurora kinase A)
- AURKB (aurora kinase B)
- BIRC5 (baculoviral IAP repeat containing 5)
- BUB1 (BUB1 mitotic checkpoint serine/threonine kinase)
- BUB1B (BUB1 mitotic checkpoint serine/threonine kinase B)
- CASP2 (caspase 2)
- CCNA2 (cyclin A2)
- CCND1 (cyclin D1)
- CCNE2 (cyclin E2)
- CCNF (cyclin F)
- CD24 (CD24 molecule)
- CDC20 (cell division cycle 20)
- CDC25A (cell division cycle 25A)
- CDC42 (cell division cycle 42)
- CDC6 (cell division cycle 6)
- CDCA4 (cell division cycle associated 4)
- CDK1 (cyclin dependent kinase 1)
- CENPA (centromere protein A)
- CENPU (centromere protein U)
- COL4A2 (collagen type IV alpha 2 chain)
- CSRP2 (cysteine and glycine rich protein 2)
- DCK (deoxycytidine kinase)
- DHRS2 (dehydrogenase/reductase 2)
- DIO2 (iodothyronine deiodinase 2)
- DKK1 (dickkopf Wnt signaling pathway inhibitor 1)
- DLGAP5 (DLG associated protein 5)
- DTL (denticleless E3 ubiquitin protein ligase adapter)
- ECT2 (epithelial cell transforming 2)
- EIF4E (eukaryotic translation initiation factor 4E)
- ELK3 (ETS transcription factor ELK3)
- EZH2 (enhancer of zeste 2 polycomb repressive complex 2 subunit)
- F3 (coagulation factor III, tissue factor)
- FABP5 (fatty acid binding protein 5)
- FEN1 (flap structure-specific endonuclease 1)
- FOSL1 (FOS like 1, AP-1 transcription factor subunit)
- GAL (galanin and GMAP prepropeptide)
- GAPDH (glyceraldehyde-3-phosphate dehydrogenase)
- GINS1 (GINS complex subunit 1)
- GINS2 (GINS complex subunit 2)
- GPRC5A (G protein-coupled receptor class C group 5 member A)
- HILPDA (hypoxia inducible lipid droplet associated)
- HJURP (Holliday junction recognition protein)
- HMGB2 (high mobility group box 2)
- IER3 (immediate early response 3)
- IGFBP3 (insulin like growth factor binding protein 3)
- KIF18B (kinesin family member 18B)
- LIG1 (DNA ligase 1)
- LMNB1 (lamin B1)
- LOXL2 (lysyl oxidase like 2)
- MAD2L1 (mitotic arrest deficient 2 like 1)
- MCM10 (minichromosome maintenance 10 replication initiation factor)
- MCM2 (minichromosome maintenance complex component 2)
- MCM3 (minichromosome maintenance complex component 3)
- MCM4 (minichromosome maintenance complex component 4)
- MCM5 (minichromosome maintenance complex component 5)
- MEX3D (mex-3 RNA binding family member D)
- MKI67 (marker of proliferation Ki-67)
- MSX1 (msh homeobox 1)
- MTCL1 (microtubule crosslinking factor 1)
- MYBL1 (MYB proto-oncogene like 1)
- MYBL2 (MYB proto-oncogene like 2)
- NCAPG (non-SMC condensin I complex subunit G)
- NUP155 (nucleoporin 155)
- PAICS (phosphoribosylaminoimidazole carboxylase and phosphoribosylaminoimidazolesuccinocarboxamide synthase)
- PGC (progastricsin)
- PLAT (plasminogen activator, tissue type)
- PNP (purine nucleoside phosphorylase)
- POLE2 (DNA polymerase epsilon 2, accessory subunit)
- POLR3K (RNA polymerase III subunit K)
- PSMA2 (proteasome 20S subunit alpha 2)
- RFC2 (replication factor C subunit 2)
- RFC4 (replication factor C subunit 4)
- RFC5 (replication factor C subunit 5)
- RGS2 (regulator of G protein signaling 2)
- RPA2 (replication protein A2)
- RPA3 (replication protein A3)
- RRM2 (ribonucleotide reductase regulatory subunit M2)
- SDC2 (syndecan 2)
- SFN (stratifin)
- SIVA1 (SIVA1 apoptosis inducing factor)
- SKP2 (S-phase kinase associated protein 2)
- SLC16A3 (solute carrier family 16 member 3)
- SLC20A1 (solute carrier family 20 member 1)
- SLCO4A1 (solute carrier organic anion transporter family member 4A1)
- SNRPB (small nuclear ribonucleoprotein polypeptides B and B1)
- SRSF7 (serine and arginine rich splicing factor 7)
- STMN1 (stathmin 1)
- TGFA (transforming growth factor alpha)
- TMPO (thymopoietin)
- TMSB15A (thymosin beta 15A)
- TPX2 (TPX2 microtubule nucleation factor)
- TRIP13 (thyroid hormone receptor interactor 13)
- TSPAN5 (tetraspanin 5)
- TUBG1 (tubulin gamma 1)
- UBE2C (ubiquitin conjugating enzyme E2 C)
- UBE2S (ubiquitin conjugating enzyme E2 S)
- VRK1 (VRK serine/threonine kinase 1)
- ZWINT (ZW10 interacting kinetochore protein)
